# LJP005 SKBR3 3H-TG-101348-10

Organism: Homo sapiens
Source: Enrichr library LINCS L1000 Chem Pert
Set type: genes differentially expressed after treatment with a drug or compound
Resource: https://clue.io/

Up-regulated or higher (70):
- SGK1 (serum/glucocorticoid regulated kinase 1)
- H2BC7 (H2B clustered histone 7)
- DHCR7 (7-dehydrocholesterol reductase)
- HLA-DQA1 (major histocompatibility complex, class II, DQ alpha 1)
- KLF4 (KLF transcription factor 4)
- NR4A2 (nuclear receptor subfamily 4 group A member 2)
- ATF3 (activating transcription factor 3)
- EGR1 (early growth response 1)
- IRAG2 (inositol 1,4,5-triphosphate receptor associated 2)
- H2BC5 (H2B clustered histone 5)
- GPX3 (glutathione peroxidase 3)
- QPCT (glutaminyl-peptide cyclotransferase)
- HSPA6 (heat shock protein family A (Hsp70) member 6)
- H3C10 (H3 clustered histone 10)
- HBEGF (heparin binding EGF like growth factor)
- CEMIP2 (cell migration inducing hyaluronidase 2)
- FOSB (FosB proto-oncogene, AP-1 transcription factor subunit)
- SAT1 (spermidine/spermine N1-acetyltransferase 1)
- IDI1 (isopentenyl-diphosphate delta isomerase 1)
- TNNT1 (troponin T1, slow skeletal type)
- C1QA (complement C1q A chain)
- HMGCS1 (3-hydroxy-3-methylglutaryl-CoA synthase 1)
- DHCR24 (24-dehydrocholesterol reductase)
- TGFA (transforming growth factor alpha)
- H2BC12L (H2B clustered histone 12 like)
- DNAJB1 (DnaJ heat shock protein family (Hsp40) member B1)
- KCTD5 (potassium channel tetramerization domain containing 5)
- RGS2 (regulator of G protein signaling 2)
- H2BC12 (H2B clustered histone 12)
- PMAIP1 (phorbol-12-myristate-13-acetate-induced protein 1)
- NR4A1 (nuclear receptor subfamily 4 group A member 1)
- H2AC6 (H2A clustered histone 6)
- KDM5B (lysine demethylase 5B)
- H4C8 (H4 clustered histone 8)
- MSMO1 (methylsterol monooxygenase 1)
- RHOB (ras homolog family member B)
- CREM (cAMP responsive element modulator)
- KIF2C (kinesin family member 2C)
- CKM (creatine kinase, M-type)
- H2BC6 (H2B clustered histone 6)
- TPSAB1 (tryptase alpha/beta 1)
- NEB (nebulin)
- RGS1 (regulator of G protein signaling 1)
- FOS (Fos proto-oncogene, AP-1 transcription factor subunit)
- CSRP2 (cysteine and glycine rich protein 2)
- NR4A3 (nuclear receptor subfamily 4 group A member 3)
- SCD (stearoyl-CoA desaturase)
- TBC1D31 (TBC1 domain family member 31)
- HSPA4L (heat shock protein family A (Hsp70) member 4 like)
- HSPA1A (heat shock protein family A (Hsp70) member 1A)
- IER5 (immediate early response 5)
- INSIG1 (insulin induced gene 1)
- TIPARP (TCDD inducible poly(ADP-ribose) polymerase)
- LDLR (low density lipoprotein receptor)
- ASMTL (acetylserotonin O-methyltransferase like)
- H2BC8 (H2B clustered histone 8)
- H2BC9 (H2B clustered histone 9)
- HSPA8 (heat shock protein family A (Hsp70) member 8)
- TKTL1 (transketolase like 1)
- SIK1 (salt inducible kinase 1)
- ZFP36 (ZFP36 zinc finger CCCH-type)
- TTN (titin)
- CDKN1A (cyclin dependent kinase inhibitor 1A)
- BAG3 (BAG cochaperone 3)
- H1-2 (H1.2 linker histone, cluster member)
- PRUNE2 (prune homolog 2 with BCH domain)
- BNIP3 (BCL2 interacting protein 3)
- NFIL3 (nuclear factor, interleukin 3 regulated)
- ALDOC (aldolase, fructose-bisphosphate C)
- ZNF331 (zinc finger protein 331)

Down-regulated or lower (63):
ACSL5, ANK3, ANP32A, ARHGDIB, ASPN, CAMK2N1, CCL2, CLMN, COL1A1, COL4A5, COX5B, CXCL14, DCLK1, DEFB1, EDN1, ESR1, FHL2, GABPB1, GABRP, GATA3, GRIA2, GSAP, GTPBP8, IGHM, ITGBL1,
KRT19, KRT5, LIMS1, LOX, LPAR1, LY75, MARCKS, MDK, MECOM, MRPL15, MYC, NIBAN1, NUP62, NVL, OLFM4, PDCD4, PIK3R1, PLAC8, PPA1, PRKCD, PSMB8, PTX3, RGS4, SERPINE1, SMAD1,
SNAP25, SORBS2, SPDEF, SPINK1, SUV39H1, TCF4, TF, THBS1, VAV3, VTCN1, XBP1, ZFP36L2, ZNF22
